Secobarbital-70 mg/kg in Water-Rat-Liver-3d
Rattus norvegicus, Enrichr library DrugMatrix

Set type: genes differentially expressed in rat or human cells and tissues after a compound
Resource: https://ntp.niehs.nih.gov/drugmatrix/

Up-regulated or higher (290):
Vps51, Pgrmc1, Pcbp1, Mrps16, Tmem14c, Nedd4l, Serpina11, Gstt3, Acox2, Lsm5, Gne, Rpl39, Tram1, Cept1, Nupr1, Plin3, Smad5, Decr1, Rnf128, Kcna2, Rbp1, Hadh, Ibsp, Tmt1a, Rab11a,
Slc10a1, Bet1, Phb2, Mrps23, Zfand6, Kmt2b, Csad, C13h1orf115, Tm4sf4, Lamp1, Tars1, Ptgr1, Sdf4, Spp2, Nipsnap3a, Cpt1a, Rnls, Ciao2a, Retsat, Jade1, Osgin1, 2610008E11Rikl, Mgat4b, Mgst1, Dnpep,
Ugp2, Atp5pb, Zfp260, Tbca, Herpud1, Btbd1, Eif4ebp1, Atp5mf, Stmp1, Apoe, Dohh, Gars1, Rpl23, Fbp1, Fahd1, Mtarc1, Stard10, Adh1c, Rab5if, Dst, Arl15, Serpina10, Rbis, Mrps30, Spcs3,
Hpn, Shmt2, Akr7a3, C2, Msrb1, Kdelr1, Fkbp11, Foxa2, Ankrd46, Pnrc2, Ywhah, Ces1e, Erlin1, Btf3, Mat1a, Msmo1, Pold4, Fgb, Cox7b, Grhpr, Ppif, Tsen34, Gtf2h5, Perp, F5,
Sdc2, Slc22a18, Nfe2l2, Mrpl28, Tmem248, Kdm5b, Hnrnpm, Rps8, Rufy3, Mrpl16, Fmo5, Ugdh, Snrnp25, Hspa5, Pxmp2, Fahd2a, Psma4, Ptcd3, Cpq, Ammecr1l, Plg, Selenof, Echdc2, Srd5a1, Fndc3a,
Gclm, Ugt2b15, Unc5a, Rnaset2, Ftcd, Fam120a, Hectd1, Psme4, Fads2, Cdv3l1, Gbe1, CES5, Wfdc2, Mtarc2, Cltc, Sephs2, Cyp2c6, Gjb1, C1qbp, Crot, Sdhd, Rps19, Slc2a2, Ilk, Mgat1,
Akr1c14, Hnrnpk, Dcp1b, Sec23b, Nme2, Pdk2, Dstn, Ldhd, RGD1564906, Bkgd, Cyp3a23-3a1, Apoa1, Manf, Nrep, Cpb2, Cdo1, Rmnd5a, Ebpl, Ndufa3, Pnp, Ccs, Slc27a2, Atp5f1d, Cdip1, Acsm2,
Cpne8, Fbxw5, Rps17, RGD1565157, Cstb, Ephx1, Samm50, Ltap1, Azgp1, Vdac2, Cox5a, Hsd17b2, Tpt1, Stat3, Mpst, Gamt, Rps6, C4bpb, Prodh2, Eci3, Tspan12, Serpina3m, Kdelr2, Rpl32, Amacr,
Asgr1, Uba3, Dram2, Pabir1, Nit2, Smco4, Sqor, Bri3, Klkb1, Abcc2, Psme1, Rnase4, Fgf9, Cr1l, Abca8a, UGT1A6, Apcs, Mbl1, Esd, Trappc13, Anapc2, Pacc1, Lmf1, Comt, Cul3,
Rpsa, Slco2b1, Eif3g, Mpnd, Katnbl1, Pbld1, Myh9, Pdcd6ip, Galnt11, Hdip1, Rpl12, Pecr, Ndufs7, Ndfip1, Gys2, Cd63, Tmem134, Alad, Bola3, Enpp2, Yipf1, Gsta2, A2m, Pop5, Afg3l2,
Uqcrc2, Sdhb, Ghdc, Hadhb, Dmac1, Rbm8a, Mat2b, Cfi, Cxxc5, Copa, Emc3, Ppp3ca, Cyp2e1, Urah, Adh4, C4bpa, Cops4, Selenbp1, Yipf5, Thnsl2, Gstm1, Gsta3, SULT1C1, Apoa2, Serpina3n, Plpbp,
Chchd3, Gstt1, Mtus1, Cdc50a, Grpel1, Serpina3c, Naxd, Rpl10, Cnn3, Rrp7a, Plpp3, Plpp2, Timm10, Stt3b

Down-regulated or lower (310):
Abcb11, Abcc6, Abhd14b, Acaa1b, Acaa2, Acadl, Acadm, Acadvl, Acp2, Acp3, Adi1, Adipor2, Adora3, Adra2b, Adss2, Adtrp, Ahcy, Akap4, Akr1a1, Akr1d1, Alb, Aldh3a2, Amfr, Ang, Anpep,
Aox1, Apeh, Apoc1, Apoo, Arg1, Arhgef19, Tat, Atp1b1, Atp5f1c, Atp5mc1, Atp5po, Avpr1a, Baat, Bach1, Banf1, Bckdhb, Bmal1, Bsg, Btg2, C17h6orf62-ps1, C1qc, C3, C9, Ca3, Calm3,
Canx, Ccdc47, Ccl6, Cd14, Cd302, Cd74, Ces1c, Cib1, Clpx, Clta, Cmtr1, Cops9, Cp, Cpped1, Crem, Csde1, Cth, Ctsh, Ctss, Cyb5a, Cycs, Cyp1a2, Cyp2a2, Cyp2c11, Cyp2c22,
Cyp51, Ddx1, Ddx27, Ddx50, Dek, Depp1, Dexi, Dgat2, Dhrs3, Diaph1, Dnase1l3, Dsp, Echs1, Eef2, Etf1, Etfb, Ethe1, F10, Fabp1, Fabp7, Farsb, Fasn, Fbxo9, Fcna, Fetub,
G0s2, G6pc1, Gabarap, Gc, Gck, Gckr, Gdf15, Gdi2, Gk, Gldc, Glod5, Gnb1, Gng2, Gnmt, Haao, Hacl1, Hal, Hao2, Hhex, Hmga2, Hmgcs1, Hp, Hprt1, Hrg, Hsd17b10,
Hsd17b6, HSD3B, Hspa8, Hspb8, Icam1, Immt, Insig2, Isca2, Isyna1, Itih3, Itih4, Itpa, Kynu, Lage3, Lamp2, Lcat, Ldha, Ldhal1, Lipc, LOC100125365, LOC100910973, LOC120101643, LOC302085, Lrp1, Macrod1,
Mag, Manbal, Map2k5, Marchf6, Mbd3, Med1, Mrfap1, Mrps14, Mrps24, Mvk, Ncln, Ndufa5, Ndufb11, Ndufb8, Ninj1, Nipsnap1, Nlgn2, Nnt, Notch2, Nptxr, Nr0b2, Nr1h3, Nr1h4, Nr3c1, Nrbp2,
Nudt4, Oas1k, Orm1, Pah, Papss2, Pck1, Pcyt2, Pdia3, Pdia4, Peli1, Pemt, Pfkfb1, Pgam1, Pgk1, Phlda3, Pigr, Pkdcc, Plau, Pmvk, Pnrc1, Polr2i, Pon1, Popdc2, Ppcs, Ppp1r3c,
Ppp2ca, Prdx1, Prodh1, Prph, Psma1, Psmb3, Psmb4, Psmc2, Psmg1, Ptgis, Pth2r, Pts, Pttg1ip, Puf60, Pxmp4, Pyroxd2, Rab29, Rab6a, Ran, Rarres2, Rbbp7, Rdh11, RGD1561181, Rida, Rnf10,
Rnf8, Rpl18, Rpl35a, Rpl6, Rps11, Rps15, RT1-Da, S100b, Sar1b, Sc5d, Selenoi, Serpind1, Serping1, Sert1, Sertad1, Sgta, Sigmar1, Slc16a1, Slc19a2, Slc22a1, Slc25a25, Slc37a4, Slc38a2, Slc39a4, Slc40a1,
Slc6a13, Slc7a9, Smim14, Smpd1, Snw1, Sod1, Sod2, Sorbs2, Sparc, Srrm2, Srsf5, Ssr2, St3gal6, Stac3, Stbd1, Sult1a1, Sult1e1, Sult2a1, Sumo3, Swi5, Tacr1, Tagln2, Taldo1, Tent2, Tfrc,
Thbs4, Timm13, Tmed7, Tmem176a, Tmem53, Tns1, Tob2, Tpm4, Tprg1l, Tpsb2, Tpst2, Trap1, Trappc1, Tsc22d1, Tsku, Tst, Ttn, Tuba1b, Tubb4b, Tubb5, Txn1, Txnip, Ube2b, Ubl4a, Ubqln1,
Upb1, Uqcrh, Usp18, Vkorc1, Vtn, Wbp2, Ybx3, Zfp189, Zfp354a, Zfp36
